# Resolution Wide Myofibers Smart-Seq GSE135364 1

Organism: Mus musculus
Source: Enrichr library RNAseq Automatic GEO Signatures Mouse
Set type: genes differentially expressed between conditions of a GEO RNA-seq study

Up-regulated or higher (250):
Pdzrn4, Rpl12, Rps15, Erdr1x, Clasp2, Prkn, mt-Nd2, Mn1, Tacc2, Atf3, Ggnbp1, Gm43743, Nr4a3, Egr1, AW822252, Gmeb1, Paip1, Sos2, Herc2, Egr2, Habp2, Casz1, Adamts1, Rps28, Slc39a1,
Prim2, Fosb, GM10800, Per3, Gadd45b, Hsf2, Uggt1, Med13l, Snhg11, Zfp280d, Ank3, Ddit3, Sec24a, Itga4, Mbd5, Gins2, Enah, Nup98, Ubn2, Hivep2, Sobp, Vps13d, Birc6, Nif3l1, Mpp4,
Tapbpl, Rps12-ps3, 3000002C10Rik, Lsm14b, Gm45038, GM20678, Vmn1r65, Gm11225, Kmt2a, Tmem87a, Rptor, Tead1, Kcnb1, Srpk2, Acvr1b, mt-Nd6, Atxn2, RP23-67F4.3, Kdm6b, Slc20a1, Rpl23, Cxcr2, Gm42669, Hk2, Ilf2,
Abl2, Brd2, Rps2-ps10, Lrrfip2, Dyrk1a, Zfhx4, Teddm2, Usp7, Usp34, Hnrnpa0, Unc13d, Nfkbiz, Samd4, Obscn, Crebbp, 5730409E04Rik, BC024978, Gm8355, Tubgcp6, Ccdc62, Ier5, Gm14324, Wdr59, Zic4, Utp14a,
Tma16, Bptf, Trib1, Rad9a, Junb, Ino80d, Per1, Huwe1, Bhlhe40, Cstpp1, Chrna10, Zbed6, mt-Nd3, Wipf3, Glul, Hs6st1, Ddx6, Tzmp1, Lrba, Ube2c, Atrip, Ankrd23, Btg2, Rpl5, Id2,
Pals1, Ccnl1, Rnf150, Gatad2b, Tmem69, Mmachc, Ago3, Luc7l2, Syne1, Cyp2u1, Polg2, Rps21, Mon2, Slc38a2, Gm42785, Nr4a1, Iqsec1, Maf, Ryr1, Trim6, Gm17131, Zmynd8, Gm29666, Rps12l1, Nav2,
Atxn1, Pp2d1, Rabep2, AK010878, Igf2bp3, RP24-560O24.2, Ppp1r15a, Gm43540, Fam133b, Snf8, Ulk4, Sh2d7, Rad9b, Gm42927, Serpine1, Plekha3, Rpl28, N4bp2l2, Dhdh, Dnajb14, Pi4kb, GM20721, Rpl36, Zfas1, Wnt4,
Otud1, Rps23, Gcc1, Irs2, Socs3, Mast2, Gadd45g, Lrrc71, Csnk2a1-ps3, Gm42718, Rpl39, Rbm15, Ankrd1, Sat1, Fam98b, Rpl31, Hbegf, Thg1l, Dnajb1, Qsox1, Pde4d, Epg5, Zan, Zic1, Gm15425,
Yipf2, Rpia, Nktr, Dst, Midn, Rnf144b, Kif1c, Osgin1, Fos, Saa3, Mettl3, Miga1, Exoc1, Fhl3, Rpl10a, Irf2bp2, Hdac4, Rrad, Rps16, AU022252, Son, Sirt1, Rpl37, Cop1, Chac1,
Dnah14, Gm17132, Csnk2a2, Tstd2, Exosc2, Apobec3, Mt1, Zfp36, Sumf2, Ubr4, Ier2, Tbrg4, Mt2, Cebpd, Entrep1, Taf1d, Rpl27a, Gm17971, Ccno, Rps20, Samd8, Fam193a, Gm16867, Nup210, Gpr157

Down-regulated or lower (250):
A930018M24Rik, Acads, Acp5, Acta2, Adig, Adipoq, Adissp, Agpat2, Alas2, Anxa1, Ap2m1-ps, Apoc1, Apod, Arl8a, Arpc5, Dok1, Arxes1, Arxes2, Aspn, B3galnt1, Bcam, Bdh1, Bglap2, Bloc1s4, C1qa,
C1qb, C1qc, C3, CAAA01147332.1, Capg, Cav2, Cavin3, Ccl21a, Ccl6, Ccl8, Cd209f, Cd248, Cd48, Cd52, Cd53, Cd74, Cdo1, Cebpa, Cers1, Ces1d, Cfb, Cfd, Chad, Cidea, Cidec,
Cimap1d, Clec10a, Clec3b, Clec4b1, Cma1, Cmtm6, Comp, Coro1a, Coro1b, Cpa3, Creb3l1, Crtap, Csrp1, Cthrc1, Ctsh, Ctss, Cyb561a3, Cyba, Cyp2e1, Cyth4, Ddi2, Dhrs4, Dnajc14, Dpt, Dram1,
Dse, Efemp1, Efhd1, Eif4a-ps4, Emilin2, Emp3, Evi2b, F13a1, Fam114a1, Fasn, Fbln5, Fbxl6, Fcer1g, Fcgr3, Fcna, Fcrl2, Fkbp10, Fmod, Folr2, Gdf10, Glipr2, Gm10359, Gm12671, Gm14117, Gm18537,
Gm19680, GM20425, Gm20458, GM20503, Gm20683, Gm2a, Gm6206, Gm8116, Gm9531, Gm9762, Gpm6b, Gstt1, H2-Aa, H2-Ab1, H2-Eb1, Hes6, Hmgn3, Hp, Hpgd, Iah1, Dap, Ifi27l2a, Ifngr1, Igf1, Ighm,
Il17d, Inmt, Kctd17, Kdelr3, Kera, Klhl13, Klhl4, Mafa, Laptm5, Leprot, Lgals12, Lpar1, Ltc4s, Ly86, Lysmd2, Lyz1, Lyz2, Maged2, Mal, Maob, Map3k10, Mcpt4, Mfap2, Mfap4, Mfap5,
Mgl2, Mgst1, Mmp23, Mob1a, Mpz, Mrap, Mup10, Mup11, Mup14, Mup16, Mup18, Mxra8, Myh7, Nnat, Npdc1, Oaf, Ogg1, Ogn, Olfml1, Olfml2b, Orm1, Ostn, Pck1, Pdia4, Penk,
Pf4, Pgrmc1, Phgdh, Pi16, Pla1a, Pld4, Pltp, Pmp2, Rbp4, Pon1, Ppp1ccb, Ppp1r37, Mbp, Prkar2b, Prnd, Pmp22, Qpct, Rab32, Raly, Ramp2, Rbpms, Retn, Retnla, Retreg3, Rps4l,
S100a11, Scd1, Scd2, Scx, Serp1, Sertad3, Sfrp2, Sfrp5, Spp1, Sh3bgrl, Slc25a1, Slc31a2, Slc36a2, Slc71a2, Sln, Sncg, Snx4, Sod3, Spg21, Spon2, Spryd3, Srpx, Stac3, Sync, Tcf3,
Tesk1, Tgfbi, Tkt, Tm7sf3, Tmed2b, Tmem254, Tnfsfm13, Tnmd, Tnnc1, Tnni1, Tnnt1, Tor1a, Tpsb2, Trappc3, Trf, Tspan6, Tusc3, Tvp23b, Tyrobp, Ucp1, Unc50, Vma22, Wfdc17, Wfdc21, Zfp385a

Study: GSE135364
